GSE192771 2 V 1 SORAFENIB HUMAN
Homo sapiens, Enrichr library RummaGEO DrugPerturbations 2025

Study: GSE192771
Set type: genes differentially expressed after treatment with a drug or compound
Resource: https://rummageo.com/

Up-regulated or higher (765):
ABCC3, ABCC8, ABCC9, ABHD17C, ABHD2, ABI3BP, ACD, ACOXL, ADAP1, ADGRD1, ADGRE2, ADGRG1, ADGRL4, AEN, AFG2B, AIM2, AK8, AKIRIN1, AKR1C1, ALAS1, AMER1, AMIGO2, AMOTL2, AMTN, ANKLE2,
ANKS1A, ANPEP, ANTXR2, ANXA10, ANXA3, APOL1, APOL2, APOL6, AREG, ARHGEF4, ARL15, ARL4A, ARNT2, ARSK, ATF3, ATP1B3, ATP6V0E1, ATP8B2, ATP9A, B2M, B3GNT2, B3GNT3, B4GALT1, B4GALT4, B4GALT5,
BAMBI, BASP1, BCAR3, BCL3, BCOR, BDH2, BEGAIN, BMAL1, BMAL2, BMERB1, BMP2, BMP6, BOLA2-SMG1P6, BOLA2B, BOLA3, C12orf75, C14orf119, C4BPB, C5orf15, CA12, CACNA1H, CACNG5, CALB1, CALHM5, CALR,
CAP1, CARD6, CCDC68, CCL5, CCN3, CCND1, CD109, CD24, CD55, CD7, CDC14A, CDC26, CDC42EP3, CDCP1, CDPF1, CDYL, CEACAM1, CEBPB, CEMIP2, CEP72, CFB, CFH, CGAS, CGB8, CHCHD3,
CHEK2, CHGA, CHKA, CHST11, CHST15, CITED2, CLEC1B, CLMP, CLTRN, CMC2, CNGB1, CNOT4, COL17A1, COL25A1, COL4A1, COL8A1, COLEC10, COMMD2, CORO2A, COX6B2, CPM, CPNE5, CRACD, CREB5, CREG2,
CREM, CRIM1, CRLF2, CRTC3, CSAG3, CSTF2, CT45A8, CTSB, CTSC, CTSL, CTSS, CUL4A, CXCL10, CXCL11, CXCL8, CYP26B1, CYP3A4, DCN, DCP1A, DCUN1D3, DDX24, DDX47, DDX60, DECR1, DFFA,
DGKI, DHX58, DIXDC1, DLX2, DLX3, DMRT1, DNAAF3, DNAJA2, DNAJB1, DNAJB11, DNER, DRAM1, DTX4, DUSP10, DUSP11, DUSP12, DUSP16, DUSP4, DUSP5, DUSP6, DUSP7, E2F4, EBNA1BP2, ECD, EFEMP1,
EFNB2, EGFR, EHD4, EIF1AD, EIF3CL, EIF4A3, EIF5A2, ELOVL3, ELOVL7, ENC1, EPAS1, EPGN, EPHA2, EPS8L3, ERCC3, EREG, ERFL, ERLIN1, ERP44, ESAM, ETS2, ETV3, ETV4, ETV5, EVA1C,
EXOSC10, EXT1, EXT2, F11R, F3, FA2H, FAAH2, FABP2, FAM120C, FAM43A, FASN, FBLIM1, FBXL18, FBXO45, FBXO7, FDX1, FEZ2, FGF12, FGF13, FGFR1, FHL2, FN1, FOSL1, FOXC2, FOXE1,
FOXF2, FOXN1, FRRS1, FST, FSTL1, FTSJ3, FYN, FZD10, FZD4, GABARAPL1, GALNT10, GALNT3, GALNT6, GAST, GBP1, GBP4, GBP5, GCH1, GCNT3, GID4, GINM1, GJB3, GJB4, GKN1, GNG11,
GNG4, GNS, GPR17, GPR87, GRAMD1B, GRB10, GRIN2A, GRN, H2AC19, H2AC6, HCCS, HEBP2, HEG1, HERC5, HERC6, HES2, HES4, HIGD1A, HIP1, HIP1R, HLA-B, HLA-DOA, HMGA2, HMGN4, HNMT,
HORMAD1, HOXA1, HOXD11, HPSE, HS3ST1, HS6ST3, HSCB, HSH2D, HSPA5, ICAM1, ID1, ID3, IDO1, IER3, IER5, IFI44, IFI44L, IFIH1, IFIT1, IFIT2, IFIT3, IFIT5, IFNGR1, IFNL1, IFRD1,
IFT46, IGDCC4, IGFBP1, IGFBP4, IGFBP6, IGSF3, IL10RB, IL11, IL15RA, IL18, IL1R1, IL22RA1, IL27RA, IL33R, IL4I1, IL4R, IL6, IL7R, INSYN2B, IPPK, IQCJ-SCHIP1, IRAK2, IRF1, ISG15, ISG20,
ITGA1, ITGA2, ITGA5, ITGAM, ITGB3, ITGB8, ITM2B, ITPR1, ITPRIP, JAG1, JAZF1, JMJD6, JOSD1, KCNJ11, KCNK1, KDSR, KIAA0040, KIAA0319, KIAA1549, KIFBP, KIRREL1, KLF10, KLF4, KLF5, KLHL29,
KNSTRN, KRT16, KRT17, KRT7, KSR1, LACTB, LAMA1, LAMP1, LAPTM4A, LAPTM5, LDLRAD3, LHFPL2, LMO4, LOC102724023, LOC102724428, LPAR5, LPCAT1, LSG1, LTBR, LYPD3, LYPD6, LYRM1, M6PR, MAGT1, MAL2,
MAML3, MANBA, MAOB, MAP3K13, MAP4K4, MAP7, MAPRE3, MAST4, MAT2A, MCF2L, MCFD2, MCL1, MCUR1, MED8, MED9, METTL2A, METTL9, MFSD2A, MICAL2, MICB, MIMS1, MINPP1, MIURF, MKKS, MLEC,
MMP17, MMP2, MN1, MOB3B, MREG, MRPL9, MRPS30, MRPS31, MT1G, MUC13, MUC16, MUC17, MUC20, MXD1, MYC, MYD88, MYEOV, MYO1E, MYO1G, N4BP1, N4BP3, NCEH1, NCF2, NDUFAF4, NECTIN2,
NFE2L3, NFIL3, NFKB2, NFKBIA, NFKBIZ, NGDN, NOMO2, NPAS2, NPTN, NPTX1, NR4A1, NR4A2, NRP1, NT5E, NTRK1, NTSR1, NUDT15, NUS1, OAS2, OAS3, OASL, OLR1, OPN3, ORC6, OSBPL10,
OSMR, OTUD1, P3H2, PACC1, PAK1IP1, PANX1, PAPPA, PAPSS2, PAQR5, PARP12, PCDH7, PCNX2, PDE2A, PDGFA, PDGFC, PDIA4, PDIA6, PDLIM5, PDLIM7, PDZD2, PERP, PEX3, PGAP2, PHF10, PHLDB2,
PID1, PIP4K2C, PIP4P2, PITPNB, PITPNC1, PLA2G4A, PLAAT2, PLAAT4, PLAU, PLAUR, PLCG2, PLEK2, PLEKHB2, PLGRKT, PLIN2, PLIN4, PLPP3, PLPP6, PLSCR1, PLXNA2, PMAIP1, PMEPA1, PNKD, PODXL, POLR1B,
POLR2K, PORCN, POU5F1B, PPA1, PPAN-P2RY11, PPIC, PPM1K, PPP2CB, PPP3CA, PPP3R1, PPY, PRDM8, PRNP, PROCR, PRPF40B, PRR15, PRR5L, PRSS22, PRSS23, PSCA, PSPC1, PTGER4, PTGS1, PTGS2, PTK7,
PTP4A1, PTPRE, PTPRJ, PTS, PTTG1IP, PXK, PXMP2, RAB29, RAB31, RAB7A, RAB9A, RAD51B, RAET1E, RAET1L, RALA, RASD1, RASSF3, RBBP5, RCAN3, RFWD3, RGPD5, RGS4, RGS9BP, RHEB, RHEBL1,
RHOB, RIGI, RIPK2, RIPK4, RNASEH2A, RND1, RNF11, RNF149, RNF182, RNF24, RNF43, RORC, RPL7L1, RPN1, RPS6KC1, RRAGC, RREB1, RSAD2, RSPO3, RUNX3, RXRG, RYR2, S100A14, S1PR1, SACK1A,
SAR1A, SCARA5, SCIN, SCN3A, SDC4, SDHAF2, SDHB, SDR16C5, SEC14L2, SECTM1, SEL1L3, SERINC2, SERPINB5, SERPINE1, SERPINE2, SF3B6, SGK1, SGPP1, SH2B3, SH2D2A, SH3GL2, SH3RF1, SINHCAF, SIPA1L1, SLC11A2,
SLC12A7, SLC1A1, SLC1A3, SLC22A15, SLC22A3, SLC25A37, SLC2A13, SLC2A3, SLC33A1, SLC35B1, SLC35G1, SLC37A3, SLC38A7, SLC38A9, SLC39A14, SLC39A8, SLC43A3, SLC44A1, SLC6A15, SLC71A1, SLC9A3, SLC9A8, SLCO3A1, SLCO4A1, SLFN5,
SLIT2, SMG7, SMIM30, SMOC1, SMOX, SMPDL3B, SNAI1, SNAI2, SNED1, SNPH, SNX24, SNX7, SOAT1, SOD2, SOWAHC, SPECC1, SPINK6, SPOCK1, SPRED2, SPRY2, SPRY4, SQOR, SRGN, STAMBP, STAU1,
STK17A, STRIP2, STS, STX11, STX6, STYK1, SULF2, SUMO2, TAF13, TBC1D2, TBC1D22B, TCIM, TCN1, TDP2, TENM2, TEP1, TERT, TES, TGFA, TGFBI, TGIF1, TGOLN2, THEM4, THSD4, TIFA,
TIMP3, TINAGL1, TM4SF1, TMCC1, TMEM126A, TMEM140, TMEM165, TMEM192, TMEM203, TMEM245, TMEM35B, TMEM38B, TMEM50A, TMEM51, TMEM52B, TMEM62, TMEM92, TMEM9B, TMTC1, TNFAIP1, TNFAIP3, TNFRSF10B, TNFRSF21, TNIP3, TNS4,
TOB1, TOR1B, TPBG, TPD52L1, TPT1, TRABD2A, TRAF1, TRANK1, TRIM26, TRIM6-TRIM34, TRPV4, TSC22D1, TSKU, TSLIG1, TSPAN12, TSPAN13, TSPAN18, TSPAN8, TTC28, TTYH2, TXNDC11, UBAP1, UBE2D1, UBE2D3, UBE2L6,
UBE2N, UCHL3, UFD1, URB2, USB1, USH1C, USP18, UTP18, UTP4, VEGFC, VGF, VMP1, VSIG2, WARS1, WDR12, WIPF1, WIPI1, WWC1, XBP1, XKR8, YBX3, YIPF1, YIPF5, YTHDF1, ZBED1,
ZBTB32, ZC3H12A, ZC3HAV1, ZDHHC3, ZFAND2A, ZFP36, ZFP36L2, ZMIZ2, ZNF114, ZNF185, ZNF385A, ZNF410, ZNF622, ZNFX1, ZP3

Down-regulated or lower (307):
ABCA7, ABCB6, ACSL1, ADAM32, ADAMTS16, ADM, AFF1, ALDH4A1, ALDH5A1, ALDOC, ALPG, ALPP, AMOTL1, AMY2B, ANK1, ANKH, ANKRD36, APOC1, ARAP3, ARHGAP28, ARHGAP33, ARRDC4, ARVCF, ASAP3, ASB9,
ASF1B, ASPG, ASPNAT, ATP8B3, BCAM, BCL11B, BDH1, BDKRB2, BIK, BNIP3, C1R, C7orf57, CA5B, CA9, CADM4, CAMK4, CAMKK1, CARD10, CARNS1, CASTOR2, CCN5, CCNG2, CD70, CDC42BPG, CDKN2C,
CFAP100, CIC, CIRBP, CIROZ, CNN3, CNTRL, COL9A2, COL9A3, COQ8B, CPLX1, CPNE2, CRTAC1, CTSH, CTXN1, CUL7, CYB561D1, CYB5R3, DAGLA, DCLK2, DDX41, DERL3, DHCR7, DHDDS, DHFR, DHRS13,
DHRS3, DIP2C, DISC1, DMBT1, DMPK, DPYSL2, DPYSL3, EDN2, EFNA1, EFNA3, EGLN3, EIF4B, ELF3, EML1, EML6, ENO2, ENO3, EPB41, EPB41L1, EPM2AIP1, FADS2, FAM156A, FAM180A, FAM20C, FASN,
FGFBP1, FITM2, FKBP5, FNBP1, FOXD1, FRK, FSCN2, FZD1, GABRE, GALP, GATA4, GNLY, GOLGA8Q, GPLD1, GPRIN2, GRAPL, GRM8, HDAC6, HEY1, HMGB2, HMGCR, HMGCS1, HMGN1, HMGN2, HNF1A,
HOXC4, HSFX1, HSPA12A, HSPB7, HTRA1, HTRA3, ICAM5, ICOSLG, IDH2, IL12RB2, IL6R, INSIG1, KANTR, KCTD7, KLHL41, LAMA4, LAMC3, LCN2, LENG8, LHFPL6, LHX4, LIPE, LLGL1, LMBR1, LMTK1,
LPIN1, LRRC26, MAP3K3, MAP3K6, MAPK8IP1, MBNL3, MCCC1, MEX3B, MMAB, MSRB3, MTHFR, MUC1, MUSK, MVB12B, MVD, MVK, MXD3, MXD4, MYH9, MYLK, MYLK3, MYO18A, NALCN, NANOS1, NDRG1,
NES, NIBAN1, NLRP3, NNT, NOL3, NOTUM, NPNT, NPTXR, NPY1R, NSDHL, NT5DC2, NUDT17, NUDT3, OBSL1, OR5T2, OXCT1, PAIP2B, PAX5, PBX3, PCDHA8, PCOLCE, PDGFD, PDK3, PEG10, PER1,
PER3, PFKFB4, PHGDH, PIF1, PIK3R3, PIMREG, PKDCC, PLA2G3, PLAT, PLCE1, PLD2, PPEF2, PPFIA4, PPP1R3F, PPP1R3G, PPP2R2B, PROC, PRRT1B, PSRC1, PTPRD, PTPRS, PXDN, RAB40B, RAB4A, RADX,
RARRES2, RASL12, RBM3, RGPD6, RGS3, RIMKLA, RIMS4, RNASEL, RNF207, ROGDI, SAA2, SAYSD1, SBK3, SCAI, SCD, SCD5, SEPTIN3, SFXN5, SH3BP2, SH3BP5, SH3GL1, SH3PXD2A, SHBG, SIGLEC1, SLAIN1,
SLC2A6, SLC37A2, SLC39A2, SLC43A2, SLC51B, SMAD3, SMIM29, SNORC, SOAT2, SORT1, SPARC, SQLE, SRD5A1, SSBP3, ST3GAL5, STEAP4, STOX2, SVEP1, SYNJ2, SYT12, TAGLN, TAX1BP3, TEF, TESPA1, THRAP3,
TLE4, TM7SF2, TMC5, TMEM170B, TMEM88, TMT1A, TMX4, TNNI3, TNS3, TOGARAM2, TP53, TP53INP2, TSC22D3, TUBB3, TXNIP, TXNRD3, UBE4B, UCP2, UNC13B, URGCP-MRPS24, VAV3, WDR27, WFDC1, WNT2B, WTIP,
YPEL2, ZBED3, ZC3H4, ZNF257, ZNF285, ZNF362, ZNF395
